# Gene Profiles Gallbladder Cancer GSE139682 1

Organism: Homo sapiens
Source: Enrichr library RNAseq Automatic GEO Signatures Human
Set type: genes differentially expressed between conditions of a GEO RNA-seq study

Up-regulated or higher (250):
ERO1A, MKI67, CCDC112, DNMT3B, ALDH3B2, RP11-72M10.4, AC013268.3, NECTIN4, PRR11, H3C14, KB-1562D12.2, CEP295, SYT17, LAMB3, DIAPH3, SEM1, CKAP2L, CDCA7L, MIMS1, POLQ, GRAMD2A, H2AC17, ECT2, CDCA8, BUB1,
LEMD1, TAF4, ESPL1, ORC6, CEP76, UBE2C, EZH2, DNAH14, GET4, SPAG5, CD2AP, STIL, TMEM97, H2AC25, RP11-1223D19.5, ERCC6L, TLCD1, NCAPG, HCN3, PABPC1L, IL17RB, RNF207, LRRC37A9P, CDH3, FAAH2,
AC068279.3, TPRN, SKA3, BRCA1, CENPF, HOXA6, NUSAP1, BIRC5, KIF15, E2F1, EPPK1, GTF2IRD1, KIF2C, GAPDHP62, SHANK2, PCLAF, SYNE2, CHAD, ESPN, EPCAM, ASPM, TBC1D3L, CFAP73, NEK2, CKS1B,
KRT17, BUB1B, BOLA2, SPIRE2, PRKCI, CEP55, TRIP13, RMI2, CARD14, SUZ12, TRIM59, LPIN3, RBM34, CKS2, FHAD1, FOXA1, CDCA3, ESRP1, TBC1D29P, LIN9, IGSF9, ATAD5, MSL3B, AC009237.8, BZW2,
H2BC5, CENPK, RP5-862P8.2, NPAS1, PKMYT1, MAL2, HOXB6, ATP5MF, TTK, TPX2, CHEK1, ACTL6A, MYH14, CCNE2, WDR62, RAD51AP1, DLGAP5, RSKR, CDK1, RPLP0P2, H2AC13, NDC80, TNFSF15, ARHGAP11B, MACC1,
AC112229.1, ACP6, KIF14, PDCD10, SGO1, SMPDL3B, ANO9, EIF2AK1, PLK1, PTPN12, CIP2A, AURKA, GRHL2, DDX52, TESMIN, KIF4A, CCNB2, TRAF2, H3C15, EVPL, MCIDAS, SBK1, PRELID3B, KIF20B, HELLS,
MELK, PRAME, SPDYE10, PTTG1, KNL1, L2HGDH, BLM, RAD54L, STK31, RECQL4, FZD5, UBE2Z, DNA2, SMC4, CCDC138, TTC6, FANCD2, RP11-496H1.1, PRPF3, HOXB7, CCDC43, DHRS13, CENPE, COX19, FOXJ1,
COA6, NOL11, ALG1L1P, PRC1, ZBTB45P2, SPDYE15, GPR179, KIF23, CEP95, FOXM1, HAPLN1, CENPA, GPSM2, KIF18B, PLK4, H2BC26, EXO1, TRIM17, CTD-2116N17.1, TRAF4, UTP25, ENDOV, ERVMER34-1, EFNA1, GOLGA2P5,
IQANK1, ZBTB45P1, CDC25C, USP43, PRKCZ, EIF4HP2, ATAD2, ZDHHC23, KIF11, TK1, OTX1, PAFAH1B3, MLF1, HMMR, DNASE1, HROB, MATCAP2, BRIP1, NR6A1, E2F8, IQGAP3, AVL9, CCNA2, MSH5, SRCIN1,
DEPDC1, KIF18A, CELSR3, KCNA7, GUCY1B2, CIT, PLEKHN1, SGO2, SFMBT1, ARHGAP11A, UPF3B, CLDN1, TNNT1, PTPN3, SAPCD2, GRB14, GMNN, SPC25, CFAP47, NUF2, HJURP, KIFC1, ANLN, CHAF1B, TOP2A

Down-regulated or lower (250):
SEMA3G, ADGRD1, ECSCR, DMD, FCER1A, SOX5, ACKR1, FGF7, INKA1, ACACB, JPH2, ACTG2, ATOH8, GNG11, GIMAP6, TRPC4, RECK, MAPK4, SORCS1, CD302, PTHLH, DIRAS2, GLP2R, ZNF483, MYH11,
CADM3, TBX2, COLEC11, PGM5, CAB39L, MSRB3, POPDC2, FLRT2, GREM2, RCAN2, STARD13, RASL12, NKX2-3, HDAC4, FMN2, PKIG, ARHGEF26, ENPP3, NXPH3, SCARA5, COL4A5, FXYD1, TMEM100, OSR1, SMAD9,
FZD4, PSD, ZNF25, FILIP1, FAIM2, CNRIP1, TSPAN7, CHRM2, C8orf88, ZBTB47, CLEC3B, SYNM, NOVA2, ANTXR2, NIBAN1, NRXN1, SYNPO2, COL4A6, ZNF385D, SCN7A, A2M, EBF1, MAMDC2, GFRA1, LCN10,
LIFR, EGFEM1P, SMOC2, JAM2, SPARCL1, SVEP1, IRAG1, PARVA, LDB2, FAM162B, ADGRB3, ASTN1, MYOC, CBX7, FHL1, RORB, PIK3R1, MAPK10, PLVAP, CDH19, SLC8A1, FLNC, TLN1, TNS2, SCN4B,
IGFBP6, LMO2, CAVIN2, LEPR, CRIM1, ADAM33, SLC35F1, AFF3, AL513122.2, PPP1R12B, TMTC1, AKAP6, PDZRN4, GPR17, RSPO1, PDE2A, RBMS3, FAM13C, GRIK3, RNF150, LIMS2, CNN1, WFDC1, CD34, PI16,
CYYR1, RPS6KA2, CASQ2, MYLK, PABPC1P4, NEGR1, S1PR1, SYNE3, ITPR1, MYCT1, NR2F1, PDE8B, MPZ, RBPMS2, PTGDS, EMCN, TGFBR3, SCARA3, TGFBR2, PLPP3, ITGA7, MMRN1, LAYN, FOXF1, TEK,
ZNF287, CSRP1, GPM6A, SELP, ADCYAP1R1, ZNF804A, FBLN1, PDE1A, DIXDC1, NRN1, NES, FAXDC2, CCM2L, CAV1, LMOD1, SH3D19, ZNF366, ARHGAP6, ROBO4, MRGPRF, OGN, ADAMTS8, NCAM1, PLPP1, PCDH18,
LRRN4CL, C1QTNF7, NTRK2, CCDC69, KANK3, RAI2, CD36, GSTM5, NATD1, ZNF641, ABCA8, FGF2, PTGER3, GPX3, TNXB, ITIH5, ANGPT1, PTGER2, LRFN5, BMERB1, MYOCD, SHE, FXYD6, ARHGAP20, ASB2,
DPT, FGF10, CNTN1, SRL, PAMR1, PREX2, SOCS2, SGCB, PTH1R, ADRB3, SLIT3, DOK6, GSN, ECRG4, TMEM132C, PNMA8B, OLFML3, TMOD1, CHRDL1, SLC1A7, ATP1A2, GHR, MMRN2, SDC3, PCDHGC3,
ZNF536, TLL1, RAMP3, CPED1, ABI3BP, CDO1, VGLL3, SORBS1, TCF21, PLP1, TTC28, FRRS1L, ZNF728, GPRASP1, FBLN5, CCDC3, SOX10, SRPX, PRKAR2B, CTNNA3, DLC1, RHOJ, HLF, RNF180, ADH1B

Study: GSE139682
